Gene set: Indacaterol (maleate)_SW 900
Species: Homo sapiens
Database: Harmonizome dataset Tahoe Therapeutics Tahoe 100M Perturbation Atlas
Description: Indacaterol (maleate) perturbation in SW 900 cell line (Tahoe Therapeutics)
Set type: drug perturbation
Association: gene-drug perturbation associations by differential expression of gene following drug perturbation
Measurement: gene expression by RNA-seq

Increased expression (100):
B2M, GBE1, STC2, CD109, TMEM156, AKAP12, HIF1A, NRG1, MYH9, ABCA1, VEGFA, ENO2, DHX15, LIMCH1, RTN4, ACTR3, FAM13A, KLHL5, SEC23A, GOLGA4, PTPN12, TM9SF3, HIVEP2, MGAT5, GPCPD1,
OGA, PTBP3, GPC6, ANKRD11, CHD1L, SOS1, WAC, BNIP3, SPATS2L, ESCO1, PDLIM5, BCLAF1, TPM3, UBA6, PPFIBP1, ANXA5, MAP3K2, PITPNC1, PLIN2, DDX24, HSP90AB1, CDYL, OSMR, CDCP1, PRRC2C,
ITGB1, P4HA1, POLR2B, ZNF292, HIPK2, NKTR, TBC1D8, TMEM165, ATP13A3, ADAM9, KDM6A, MAP3K9, UGCG, PTBP2, WDR45B, MRPS6, SMURF1, ZNF841, SUCO, SLC20A1, TRIP12, FAM168B, SNX9, HMGB3, NPC1,
SSH1, NUS1, RAI14, TENT2, CEP95, PIP4K2A, ZMYM2, HNRNPA3, SLMAP, KLC1, EGFR, BIRC6, XPO1, GOLPH3, PGK1, FBXL5, LRP5, RNF145, RAB8B, ADAM17, ZFP36L1, HELZ, CTNND1, RBM6, FHIP1A

Decreased expression (100):
- GAPDH (glyceraldehyde-3-phosphate dehydrogenase)
- HSPA5 (heat shock protein family A (Hsp70) member 5)
- FN1 (fibronectin 1)
- FTH1 (ferritin heavy chain 1)
- PTGS2 (prostaglandin-endoperoxide synthase 2)
- HSP90B1 (heat shock protein 90 beta family member 1)
- MT2A (metallothionein 2A)
- EXT1 (exostosin glycosyltransferase 1)
- CXCL8 (C-X-C motif chemokine ligand 8)
- RPL26 (ribosomal protein L26)
- SQSTM1 (sequestosome 1)
- RPLP1 (ribosomal protein lateral stalk subunit P1)
- NAMPT (nicotinamide phosphoribosyltransferase)
- TPT1 (tumor protein, translationally-controlled 1)
- RACK1 (receptor for activated C kinase 1)
- CANX (calnexin)
- LMNA (lamin A/C)
- GLIS3 (GLIS family zinc finger 3)
- ABL2 (ABL proto-oncogene 2, non-receptor tyrosine kinase)
- FTL (ferritin light chain)
- RPS24 (ribosomal protein S24)
- ZSWIM6 (zinc finger SWIM-type containing 6)
- S100A10 (S100 calcium binding protein A10)
- CD55 (CD55 molecule (Cromer blood group))
- CRIM1 (cysteine rich transmembrane BMP regulator 1)
- GNAS (GNAS complex locus)
- RPS6 (ribosomal protein S6)
- RPS20 (ribosomal protein S20)
- RPL35A (ribosomal protein L35a)
- LOC112694756 (uncharaterized LOC112694756)
- RPS19 (ribosomal protein S19)
- HLA-B (major histocompatibility complex, class I, B)
- VIM (vimentin)
- PTMA (prothymosin alpha)
- ARF1 (ARF GTPase 1)
- NDRG1 (N-myc downstream regulated 1)
- RPL11 (ribosomal protein L11)
- ZC3HAV1 (zinc finger CCCH-type containing, antiviral 1)
- RPL12 (ribosomal protein L12)
- H1-0 (H1.0 linker histone)
- RPS8 (ribosomal protein S8)
- SOD2 (superoxide dismutase 2)
- ANKRD28 (ankyrin repeat domain 28)
- CYP1B1 (cytochrome P450 family 1 subfamily B member 1)
- ASH1L (ASH1 like histone lysine methyltransferase)
- RPS29 (ribosomal protein S29)
- RPL23 (ribosomal protein L23)
- EIF1 (eukaryotic translation initiation factor 1)
- RPL9 (ribosomal protein L9)
- RPLP0 (ribosomal protein lateral stalk subunit P0)
- TMSB10 (thymosin beta 10)
- ARL6IP1 (ARL6 interacting reticulophagy regulator 1)
- PDE4D (phosphodiesterase 4D)
- ATP1B1 (ATPase Na+/K+ transporting subunit beta 1)
- NCOA7 (nuclear receptor coactivator 7)
- MBD5 (methyl-CpG binding domain protein 5)
- TPI1 (triosephosphate isomerase 1)
- RPL30 (ribosomal protein L30)
- AHR (aryl hydrocarbon receptor)
- RPS16 (ribosomal protein S16)
- RPS27A (ribosomal protein S27a)
- RPL38 (ribosomal protein L38)
- RPS5 (ribosomal protein S5)
- RPL28 (ribosomal protein L28)
- RPS12 (ribosomal protein S12)
- TAS2R14 (taste 2 receptor member 14)
- RPL37 (ribosomal protein L37)
- CPEB4 (cytoplasmic polyadenylation element binding protein 4)
- ATP2B1 (ATPase plasma membrane Ca2+ transporting 1)
- RPL19 (ribosomal protein L19)
- RPS25 (ribosomal protein S25)
- UGDH (UDP-glucose 6-dehydrogenase)
- RPS21 (ribosomal protein S21)
- INTS6 (integrator complex subunit 6)
- LGALS1 (galectin 1)
- NFKBIZ (NFKB inhibitor zeta)
- MORF4L2 (mortality factor 4 like 2)
- EMP1 (epithelial membrane protein 1)
- AEBP2 (AE binding protein 2)
- RPL37A (ribosomal protein L37a)
- ALCAM (activated leukocyte cell adhesion molecule)
- RPL34 (ribosomal protein L34)
- RPL32 (ribosomal protein L32)
- S100A6 (S100 calcium binding protein A6)
- TMEM263 (transmembrane protein 263)
- RPS27 (ribosomal protein S27)
- ARIH1 (ariadne RBR E3 ubiquitin protein ligase 1)
- RPL36 (ribosomal protein L36)
- PIM3 (Pim-3 proto-oncogene, serine/threonine kinase)
- RAD21 (RAD21 cohesin complex component)
- RPL31 (ribosomal protein L31)
- MBNL1 (muscleblind like splicing regulator 1)
- ASPH (aspartate beta-hydroxylase)
- RPS11 (ribosomal protein S11)
- RNF213 (ring finger protein 213)
- HMGA1 (high mobility group AT-hook 1)
- MTDH (metadherin)
- CALU (calumenin)
- DSTN (destrin, actin depolymerizing factor)
- RPS23 (ribosomal protein S23)
